Gene list: CPC003 VCAP 6H-diflorasone diacetate-10.0
Species: Homo sapiens
Database: Enrichr library LINCS L1000 Chem Pert
Set type: genes differentially expressed after treatment with a drug or compound
Resource: https://clue.io/

Up-regulated or higher (10):
- WASHC3 (WASH complex subunit 3)
- INO80B (INO80 complex subunit B)
- MPZL1 (myelin protein zero like 1)
- LMO4 (LIM domain only 4)
- PPFIBP2 (PPFIB scaffold protein 2)
- PPIA (peptidylprolyl isomerase A)
- COPS7B (COP9 signalosome subunit 7B)
- TAF6 (TATA-box binding protein associated factor 6)
- TAFAZZIN (tafazzin, phospholipid-lysophospholipid transacylase)
- DKFZP434A062 (uncharacterized LOC26102)

Down-regulated or lower (10):
FTSJ1, BAHD1, HLF, ATRX, ADGRB1, STXBP1, COPE, CDKN1C, HLTF, ARL4A
